Organism: Homo sapiens
Source: Harmonizome dataset Tahoe Therapeutics Tahoe 100M Perturbation Atlas
Set type: drug perturbation
Association: gene-drug perturbation associations by differential expression of gene following drug perturbation
Measurement: gene expression by RNA-seq

Increased expression (100):
- GAPDH (glyceraldehyde-3-phosphate dehydrogenase)
- KYNU (kynureninase)
- PITPNC1 (phosphatidylinositol transfer protein cytoplasmic 1)
- CRIM1 (cysteine rich transmembrane BMP regulator 1)
- ALCAM (activated leukocyte cell adhesion molecule)
- ZSWIM6 (zinc finger SWIM-type containing 6)
- ACTG1 (actin gamma 1)
- VIM (vimentin)
- STC1 (stanniocalcin 1)
- EXT1 (exostosin glycosyltransferase 1)
- SRGAP1 (SLIT-ROBO Rho GTPase activating protein 1)
- TBC1D8 (TBC1 domain family member 8)
- HIVEP2 (HIVEP zinc finger 2)
- DOCK5 (dedicator of cytokinesis 5)
- ABL2 (ABL proto-oncogene 2, non-receptor tyrosine kinase)
- FTH1 (ferritin heavy chain 1)
- TM4SF1 (transmembrane 4 L six family member 1)
- ARIH1 (ariadne RBR E3 ubiquitin protein ligase 1)
- RPS6 (ribosomal protein S6)
- EEF2 (eukaryotic translation elongation factor 2)
- TFPI (tissue factor pathway inhibitor)
- CXCL8 (C-X-C motif chemokine ligand 8)
- RND3 (Rho family GTPase 3)
- RPS2 (ribosomal protein S2)
- RPLP1 (ribosomal protein lateral stalk subunit P1)
- PDE4D (phosphodiesterase 4D)
- PLOD2 (procollagen-lysine,2-oxoglutarate 5-dioxygenase 2)
- RFFL (ring finger and FYVE like domain containing E3 ubiquitin protein ligase)
- ABTB2 (ankyrin repeat and BTB domain containing 2)
- USP47 (ubiquitin specific peptidase 47)
- PDLIM5 (PDZ and LIM domain 5)
- POTEF (POTE ankyrin domain family member F)
- MYO10 (myosin X)
- BPTF (bromodomain PHD finger transcription factor)
- ATP2B1 (ATPase plasma membrane Ca2+ transporting 1)
- HSP90AA1 (heat shock protein 90 alpha family class A member 1)
- GPRC5A (G protein-coupled receptor class C group 5 member A)
- LMO7 (LIM domain 7)
- INTS6 (integrator complex subunit 6)
- MAP7 (microtubule associated protein 7)
- AKAP13 (A-kinase anchoring protein 13)
- HERC4 (HECT and RLD domain containing E3 ubiquitin protein ligase 4)
- DUSP16 (dual specificity phosphatase 16)
- SQSTM1 (sequestosome 1)
- MKLN1 (muskelin 1)
- NPM1 (nucleophosmin 1)
- RHCG (Rh family C glycoprotein)
- ST6GAL2 (ST6 beta-galactoside alpha-2,6-sialyltransferase 2)
- SEMA3C (semaphorin 3C)
- ANXA1 (annexin A1)
- MCTP1 (multiple C2 and transmembrane domain containing 1)
- AADAC (arylacetamide deacetylase)
- PHLDA1 (pleckstrin homology like domain family A member 1)
- NTN4 (netrin 4)
- EPAS1 (endothelial PAS domain protein 1)
- PALLD (palladin, cytoskeletal associated protein)
- AXL (AXL receptor tyrosine kinase)
- ERN1 (endoplasmic reticulum to nucleus signaling 1)
- SLC38A2 (solute carrier family 38 member 2)
- ERRFI1 (ERBB receptor feedback inhibitor 1)
- RAB10 (RAB10, member RAS oncogene family)
- RSPO3 (R-spondin 3)
- DCBLD2 (discoidin, CUB and LCCL domain containing 2)
- SMYD3 (SET and MYND domain containing 3)
- ERBIN (erbb2 interacting protein)
- TEAD1 (TEA domain transcription factor 1)
- BMP6 (bone morphogenetic protein 6)
- ITGA2 (integrin subunit alpha 2)
- DUSP5 (dual specificity phosphatase 5)
- ETNK1 (ethanolamine kinase 1)
- WWOX (WW domain containing oxidoreductase)
- FAT1 (FAT atypical cadherin 1)
- SAMD4A (sterile alpha motif domain containing 4A)
- FNDC3B (fibronectin type III domain containing 3B)
- HMGA2 (high mobility group AT-hook 2)
- PMEPA1 (prostate transmembrane protein, androgen induced 1)
- MCL1 (MCL1 apoptosis regulator, BCL2 family member)
- RPL4 (ribosomal protein L4)
- PEAK1 (pseudopodium enriched atypical kinase 1)
- RPS16 (ribosomal protein S16)
- RPS12 (ribosomal protein S12)
- UBAP2 (ubiquitin associated protein 2)
- CREBBP (CREB binding lysine acetyltransferase)
- IGFBP3 (insulin like growth factor binding protein 3)
- CCDC88A (coiled-coil and HOOK domain protein 88A)
- FOSB (FosB proto-oncogene, AP-1 transcription factor subunit)
- RPLP0 (ribosomal protein lateral stalk subunit P0)
- GRAMD1B (GRAM domain containing 1B)
- MED13 (mediator complex subunit 13)
- RPL7 (ribosomal protein L7)
- NR3C1 (nuclear receptor subfamily 3 group C member 1)
- DOCK4 (dedicator of cytokinesis 4)
- IRAK2 (interleukin 1 receptor associated kinase 2)
- RFX3 (regulatory factor X3)
- VCL (vinculin)
- ANXA2 (annexin A2)
- PDZD8 (PDZ domain containing 8)
- EIF1 (eukaryotic translation initiation factor 1)
- RPL23 (ribosomal protein L23)
- EEF1A1 (eukaryotic translation elongation factor 1 alpha 1)

Decreased expression (100):
SERPINE1, HSPA5, TMSB10, EFNA5, NDRG1, KDM3A, SPTBN1, KCTD9, ITGB1, PGK1, STAT1, USP3, SBF2, RRBP1, MT2A, IGFBP4, PARP14, MAP1B, AKR1C2, BIRC6, ABTB3, GRB10, CANX, NAMPT, CYP24A1,
ANKRD11, AP3B1, GOLGA4, MT1X, GFPT1, PTPRJ, TNS3, HSP90B1, TOP2A, ACBD3, MON2, CLINT1, EHBP1, GARS1, FLNB, CLTC, HELZ, RIN2, HDLBP, ATG7, COPA, LAMB3, NPEPPS, CMIP, TTC3,
ARHGAP26, RNF213, P4HA2, ARL6IP1, IGF1R, KCNMA1, HIF1A, IARS1, ERO1A, GOSR1, CALU, AHNAK2, TRPM7, THOC2, CNOT2, GPC6, KMT2E, LDHA, SRP54, ZFAND3, FTL, TM9SF3, SERPINB9, TRIO, NCOR1,
PTMA, ZCCHC7, ANKIB1, RBPJ, ARHGAP12, DHRS3, SPAG9, LMAN1, UBR5, WDR45B, FNBP4, AOPEP, ZNF292, LOXL2, COPB1, NBAS, RBM39, MARCHF6, PAPPA, FAM13A, DAPK1, WSB1, TNIP1, WASF2, FGD6

Set: 9-ING-41_A549
9-ING-41 perturbation in A549 cell line (Tahoe Therapeutics)
